LJP009 A375 24H-regorafenib-3.33
Homo sapiens, Enrichr library LINCS L1000 Chem Pert

Set type: genes differentially expressed after treatment with a drug or compound
Resource: https://clue.io/

Up-regulated or higher (40):
PGGHG, ATF3, C4BPA, MAGED1, ARMCX6, MDK, TSPYL5, PTGER4, UCHL1, LYPD1, SPINK1, HMGN3, TRIM2, SSPN, RGCC, PDLIM1, NES, BEX3, TPSB2, UCP2, RNASE1, TUBA1A, AP2B1, BST2, ALDH1A2,
SFTPA2, FOLR1, SFTPB, RGS1, TMT1A, SPINK2, FGFR2, FGFR3, TPSAB1, GSTA4, NUPR1, SUB1, FAM114A1, DYRK3, LTBP1

Down-regulated or lower (68):
PLCB4 AREG PLOD2 SFRP1 MT1X CEMIP2 GALNT14 MT1G HES1 STX1A CD36 MT1E TCL1A SPOCK1 IGFBP3 MS4A1 FOLR1 TMEM47 HEATR1 SAT1 NNMT THBS1 ENC1 TGFBI EREG
TNFRSF11B INHBA THY1 CD24 TNC H2BC8 CCND1 IRS2 VDAC1 EIF5A RALA CCN2 AK4 MOK SLCO4A1 MT1F RPL37A CXCL1 CXCL3 CDC25A AUTS2 IFRD2 BCL2A1 FN1 RHOB
ELK3 TIMP3 SLC39A8 POLR1G CALD1 MSH6 EPHA3 AMIGO2 CTSB CST1 PLK2 CEMIP IER3 EGR1 SLC12A2 IGL FOSL1 SERPINE2
